Set: JAK1 knockdown 96h HA1E
Species: Homo sapiens
Database: Enrichr library L1000 Kinase and GPCR Perturbations
Set type: genes differentially expressed after knockdown, knockout, mutation or overexpression of the named gene
Resource: https://clue.io/

Up-regulated or higher (300):
ACKR5 ACSBG1 ACTA2 ADAM15 ADARB2 ADGRB2 AGAP2 AGL AKAP5 ALDOC AMBRA1 ANGEL1 ANKRD26 ANKRD40CL AP4E1 APIP APOBR APOL1 ARFIP1 ARHGAP6 ASMTL-AS1 ATP5PD ATP6V1C1 B4GALT7 BCKDK
BCL11B BICRA BLTP1 BMP3 BNIP2 BTN2A3P C14orf93 C1orf115 C5 CACNA1G CADM4 CAMK2B CCDC30 CCL22 CCL27 CCNG2 CCNK CCT8L2 CDH8 CDK2 CDK5R1 CEACAM8 CEP131 CEP290 CEP63
CHML CHN2 CHRNA2 CHRNB4 CLEC16A CLPX CMC4 CMKLR1 CNGB1 CPSF6 CRACDL CREM CRHR1 CROCC CSAD CTDSP2 CYP11A1 CYRIB DBF4B DCUN1D2 DDO DDR1-DT DENND2D DHX34 DLGAP1
DLX4 DOCK3 DOP1A DUS2 DYRK1A DZANK1 ECSIT EDN2 EIF1AY EIF2S2 ENOX2 ENTPD7 ERCC2 EXOC7 FAM120C FARS2 FBXL15 FEM1B FIP1L1 FOXRED2 FSCN2 GABRA5 GALR2 GATA3 GBA3
GDF9 GGCX GLT8D1 GLUD1 GNG7 GNPTAB GOSR2 GPD2 GPR85 GPRIN2 GRK6 GRTP1 H2BC3 HAUS7 HCRTR2 HEMK1 HIC1 HNF1A HNF4G HNRNPA0 HOOK2 HOXA2 HOXA7 HOXB3 HOXD9
HS2ST1 ID2 IDUA IFNA1 IFT140 IKZF1 ILF2 IMPG2 INHA IQGAP1 IRGQ KAT7 KCNJ5 KDELR1 KDM5D KIF22 LAMA1 LARP7 LILRA1 LILRB5 LOC100506935 LOC100507164 LOC284244 LRRC42 LSM14B
MAEA MAGEA10 MAPK4 MAPK8IP3 MARK4 MATR3 MC2R MC5R MCF2 MED13L MED25 MEP1B MEPE MGAT4A MICOS10P1 MINDY3 MKS1 MOSPD2 MTM1 MTMR9 MTPAP MYB MYO7B MYT1 MZF1
NAA40 NCOA1 NDUFA5 NDUFAF7 NFIX OCLM OLA1 OPN1SW OR52A1 OSBPL10 P2RX2 PANK3 PATJ PAX1 PCDHGA8 PDE6D PDX1 PICALM PILRA PIPOX PNKP POU2F2 POU3F4 PPP1R3D PRDM2
PRIM2 PRKDC PRKG2 PRPF31 PSKH1 PSPC1 PTEN PTGS2 PTPRB PTPRN2 PYY QTGAL RAB33B RAB4B RAB9A RABEP2 RAD50 RAP2B RBP4 RHOB RIPPLY3 RNF31 RNFT1 ROBO4 RPL18
RPL23AP7 RPL7 RPS6KB1 RTL8A RUNX3 SATB2 SAXO6 SCARB1 SCN3B SCN9A SDAD1 SEPTIN4 SFI1 SHPK SIGLEC8 SIM1 SIPA1L3 SLC24A1 SLC2A9 SLC43A1 SMAD4 SNHG20 SNRNP35 SOS2 SREBF1
ST3GAL1 STK10 SYN2 SYT5 TAC3 TAF6 TAS2R4 TBR1 TBX4 TCAF1 THTPA TKFC TMA16 TMED10 TMEM267 TPP2 TRAPPC11 TRIM52 TSPO2 TTC38 TTLL5 TTTY2 UBE2K UGT2A3 UNC119
UPK3A USP34 VAV1 VGLL4 WASL WNT2B XCR1 YBX2 ZBED4 ZBTB25 ZBTB39 ZCCHC14 ZNF124 ZNF175 ZNF205-AS1 ZNF222 ZNF224 ZNF277 ZNF287 ZNF44 ZNF576 ZNF589 ZNF768 ZSCAN16 ZSCAN5A

Down-regulated or lower (300):
APC2, KIR3DS1, EMC9, POLQ, CCR4, MS4A5, LOC100131298, PYGO1, IFNA5, KIF15, SLC6A13, PRPS1L1, ACSBG2, RTCB, NAA35, IGHV5-78, PWP1, MT2A, MLXIPL, CSTF2, NIN, PIGC, ATF7, NCLN, LOC100130741,
GINS4, RGSL1, SLC9A5, TAPT1, CDX4, TCL6, SH3TC2, KDM4D, CD55, APOM, MEAK7, CAPN10, CYP27A1, ESR2, PSMD13, DNM1, DDX1, BAIAP2L2, PSG5, IST1, PIK3C3, PBOV1, ETV4, ATP2A1, THOC5,
GABRG3, SLC2A6, PSG2, YY2, POLR2C, THAP3, LOC100506168, SLC67A2, RNF32, KMT2D, MED27, SEPHS1, ZNF593, PHF2, FGF8, MTMR1, SUPT6H, GNAT3, CALY, NOCT, SLC30A5, STK38, DRICH1, ME1, GP1BB,
RPL9, SLC11A2, ZNF24, GLMN, ATP2C1, VCL, PPY2P, ERBB2, RCAN3, PHLDB1, TUB, IGLV3-19, PCDHB11, LINC00312, TRAV8-3, IL36G, DDAH1, RARB, SLC4A7, OR2B6, KNL1, KDM4C, AHDC1, OSGIN2, EIF4G2,
RELB, SBNO1, MORC1, KLK12, WNT8B, TTC17, UBXN4, BTG4, DUSP3, JPH2, RPS6KA6, GJA9, ITGB1, SNTB2, TSBP1, DYNC1LI1, CCNL2, HMGB3P1, ASAP3, TBL1Y, PCDH8, RDH16, PRX, SLC9A7, MTCH2,
PACC1, GABRR1, MYEF2, TRBV10-2, RTCA, RAB2A, PTPN11, FOXE3, HAO2, ALLC, TRGV5, TNIP3, CAMK2G, UTP6, LMNA, CDC25A, H2AJ, ATP5F1B, TMPRSS11E, THSD4, DPH2, GINS3, FGF23, SUPT20H, LINC00588,
NDUFA9, LRTM1, KRT36, NME1, L3MBTL1, QRICH1, PLOD3, DHRS7, GRHPR, PUF60, ZPR1, COG4, RAD54L2, MROH9, ATP5MC3, TRPC3, PKN2, PSG11, STUB1, ADAMTS8, DVL3, TEKT2, DESI1, DCT, DCAF1,
FAM131B, LAG3, SGCD, ZNF839, GDAP1L1, STAMBPL1, CHRDL1, CLASP2, KRT37, PPP1R3A, IPO4, BMS1, MYC, SLC39A4, CABP5, PHF24, HJURP, C10orf88, ATP5F1C, ZNF208, GNAT1, IGFBP6, NSUN5, EGFL6, IDH3B,
N4BP2L2-IT2, CHRNB3, DKC1, ANP32CP, ERP44, SMO, FLJ11710, IFNA7, TTI2, DIAPH3, PFDN4, RASA3, NRG1, ADGB, MTNR1B, BLVRA, ZNF202, OR3A2, CDH7, MARK3, FOXP3, MIOS, ITPR3, NUCKS1, CYP3A43,
RPL13P5, MBL1P, CRYGC, PPP3CB, FASTKD2, KCNH1, P4HA2, OR2F1, NCAPH, ARHGEF11, GPATCH4, H2AP, INSL6, HGSNAT, LY6G6C, POU6F1, CACNA1B, GGA3, TRPM3, CRCP, BECN1, NUDCD3, MT4, GRM7, DRD3,
TES, SOD3, RPS3A, ACTR1A, SLC20A2, ADAM22, CAPZB, PPP2R5A, PCBD1, CDKL5, ITGAE, EPHA5, HRH1, TSSK1B, KRT32, CERS2, FAM13C, KIAA1549L, UBE2I, CCDC28B, VIM, LOC440434, ADAMTSL4, PRKACG, KPNA3,
SPRY4, SF3B1, MECR, NGB, TBL1X, CEP170B, PPEF1, ADAMTS9, ZNF780B, ARHGEF12, TRPV1, SLC25A3, SCGB1D2, PRDM13, LSM14A, DMC1, MAP3K9, NUP85, GPR31, GRB10, FGF3, BAG3, TMEM208, ZNF391, RAB30
